Set: BE-67-QZ92_0.1uM
Species: Homo sapiens
Database: Harmonizome dataset NIBR DRUG-seq U2OS MoA Box Gene Expression Profiles
Description: Dose=0.1uM, Hydrochlorothiazide, SLC12A3 gene inhibitor targeting CA1, CA4, SLC12A3, CA5B (Novartis, 3639)
Link: https://pubchem.ncbi.nlm.nih.gov/compound/3639
Set type: drug perturbation
Association: gene-drug perturbation associations by differential expression of gene following drug perturbation
Measurement: gene expression by RNA-seq

Increased expression (7):
RPS18, RPS29, SNRPB, RHOG, COX8A, UBE2C, PPDPF

Decreased expression (4):
CCT6A LRRC37B RPL32 ENDOD1
